Organism: Homo sapiens
Source: Harmonizome dataset Carcinogenome Chemical Perturbation Carcinogenicity Signatures
Set type: small molecule perturbation
Association: gene-small molecule perturbation associations by differential expression of gene following small molecule perturbation
Measurement: gene expression by L1000 assay

Increased expression (259):
NMU, BACE2, SLC27A3, BPHL, WDR7, SHB, MEST, LCN2, CYCS, PIP4K2B, TESK1, ETS1, PTK2, TENT4A, RAB21, H2BC12, MMP2, RRS1, PLA2G4A, GARRE1, CHN1, CWC25, PARP2, NR1H2, PPP1R13B,
SEMA3B, NSDHL, PTGS2, ZNF623, FKBP4, UBE2L6, PCGF2, BUB1B, EHMT2, ZNF74, NIT1, CDK12, ZNF318, SH3D19, EDN1, PLP2, CD200, PI4KA, STMN3, RPS6KA1, RGPD1, ST6GALNAC2, PSMB3, PRR15L, TLN1,
OGN, NOSIP, SGCE, MTERF4, SMIM40, ZKSCAN4, CCL17, ANXA11, ANKRD10, PPP1R16B, RIPK4, OXCT1, SCGB2A1, DNAJA3, ATP11B, H2BC21, ZNF589, TEX10, ARNT2, TCEA2, POLD1, SYNPO, FCHO1, ATP6V1B1, FAIM,
H2BC9, NCKIPSD, FAN1, MOCS1, NPR1, PANK4, GJD3, FANCG, SH2B2, XPNPEP2, CIAO3, TEP1, ZNF813, SLC26A6, EPHX1, IFNAR1, PDE2A, ZNF551, COQ9, DHX16, CREB3L4, AUH, RGCC, ZSCAN26, SCCPDH,
ZNF304, ACIN1, RBM41, JCAD, APOBR, SLC25A1, FMO1, ABCD1, SLC25A16, LUM, ATP5MC3, GHITM, PNLIPRP2, TSPAN15, POLG2, MKNK1, CEBPZ, TBC1D15, STAU2, WASHC5, ZNF227, RPAP2, CLEC10A, ECD, MSLN,
ANKMY2, SEMA3G, CYP4B1, SOBP, LASP1, PIGB, ZNF37A, DDN, SLC19A3, CDH5, CTNND1, CRABP2, RPUSD2, MXI1, SOX18, SPRY1, ZNF804A, MEIS2, HAND1, PDE5A, PRKAR2B, NDUFA10, RASGRP3, PHACTR1, PTPRF,
DIPK1A, AMOTL2, CDK5, CTNNAL1, H2BC4, TERF2, NDST3, DNMT3A, DFFA, KLRF1, ZNF549, RGS18, AKAP5, DIP2C, MSANTD3-TMEFF1, WDR46, PDHA1, MRC1, TLX2, JADE3, PLEKHO1, GPC1, ATP6V1H, WT1, TFAP2A,
SLC6A16, PPP1R1A, MAGEB2, DHRS11, ITPKA, CNOT3, RLN1, SUPV3L1, WDR76, ITPKB, PEDS1, GRHPR, PRKCI, STXBP2, FAM149B1, IL1B, HSPA12A, BNC2, MICAL3, UBAP2, MSRA, ZNF234, ALDH3A2, MTAP, CAMSAP2,
EML1, ZNF224, B3GALT2, PLAAT2, CAMK4, GALNT12, EMCN, EPS8L1, YARS2, KRT4, SDHA, RASGRP1, NHLH2, ANO3, VAC14, MUC16, ISYNA1, ADRB2, TDRD3, ARF3, ZBTB5, ZNF232, ZNF141, ADH5, ZNF331,
AKAP1, ZNF112, SFRP1, CCL2, GSR, ALG12, WDR33, RNF5, AOC3, MAVS, CPAMD8, DYNLT3, PLCL1, GABRE, H1-2, LRPPRC, CPA2, ZBED8, FABP3, NUAK1, LYN, MYBL2, HECTD3, DUSP28, TUBG1,
DNAJC17, KLHL22, COL1A2, GINS4, PLXNA1, CLSTN3, HLA-DRA, SIRT4, TRMT1L

Decreased expression (216):
TLCD3A, MAP7, CD320, TCTN1, TES, SPAG4, HEATR1, SYNGAP1, CSNK1E, CASP7, FBXL12, NRIP1, G3BP1, C5, WASHC4, PRPF4, SLC35F2, GLOD4, PSRC1, PPP2R5E, CHIC2, TCEAL4, YTHDF1, DECR1, CCDC90B,
MLC1, GPSM2, AURKA, PSMD10, MVP, YTHDF2, DNTTIP2, GET1, UBL5, SLC43A1, ARID4B, TMED1, BDH1, LIPC, CLBA1, EIF5, EDEM1, NLRP4, SRSF8, LYRM1, TFE3, JPT2, ARID4A, ATP1B2, TMEM126B,
PPP1R14B, UBE4A, SLC27A5, PEF1, RAB11FIP5, PRELID3A, REEP4, TNFRSF1A, TSHB, METTL9, CAB39, ELL2, PZP, CDKN2A, ICAM3, FAM174B, SELENOF, YIPF1, CYP3A4, DDX3Y, PTCH2, EED, GLRA2, STX1A, PCCB,
C1QTNF3, CMTM6, STMN1, PTPRZ1, SKIC2, TIPARP, HSPA14, SLC27A2, C8B, TSLIG3A, FOXA2, THBD, MYT1, CD244, KIF14, TRIM9, TSPAN3, AASDHPPT, PIK3R4, LHX3, PDZD8, HSPB1, STUB1, DNAJC3, ATF5,
UBE2NL, HSPB2, DHRS7, NOTCH2NLB, SERPINC1, ARHGEF12, APCS, FCGRT, HPR, GOLPH3, ARAP2, F9, TNIP1, NECTIN2, SLC35B1, OGFRL1, HSD17B8, ATP8B4, ATG2A, PRMT3, ZNF267, TMEM43, CFHR2, NRIP3, LONP2,
ASXL2, EMID1, PRDX4, FCGR1A, BMP6, TSPYL1, PPP2R2A, TNFAIP6, CERS1, APLNR, KCNJ6, SASH1, STOM, DDX6, ACYP2, WDR6, YAF2, MPPED1, TAOK1, LY6G5C, F5, RPL36, MAEA, SLC17A6, CHPF2,
CIRBP, CCDC170, BAALC, MRPL46, CST8, HBQ1, SERPINA10, SIVA1, REEP5, DNAJA4, E2F3, NPC2, KCNA5, DAO, LYPLA1, MNAT1, SERPINH1, BCAS1, FOXJ1, COQ10B, RBM14-RBM4, ETNPPL, F12, CASZ1, MYO6,
IGFLR1, RCBTB1, CAMKMT, PMP2, ACSL6, STAB2, SPX, AQP4, YIF1A, FAM222B, MAP3K5, USP12, FZD5, DERA, FFAR2, FBXO2, NADSYN1, CDK4, CCL7, GALNT1, RPP25, TM4SF4, SAA4, CETN1, MRPS16,
PIGT, SLC35C1, DPY19L1, ADGRE1, RNF103, CA10, GABRR2, QSOX1, TMEM9B, LEFTY2, S100A11, NSUN3, ACOT9, YIPF2, RFX2, STXBP3

Gene set: CRCGN011_HEPG2_24H:H07
doxylamine 40.0 um perturbation at 24 h in HEPG2 (Carcinogenome)
